Set: CH-223191
Species: Homo sapiens
Database: Harmonizome dataset DeepCoverMOA Drug Mechanisms of Action
Link: https://pubchem.ncbi.nlm.nih.gov/compound/3091786
Set type: drug perturbation
Association: gene-small molecule associations by differential expression of gene following small molecule perturbation
Measurement: protein expression by mass spectrometry

High expression (100):
- DNAH12 (dynein axonemal heavy chain 12)
- ATL1 (atlastin GTPase 1)
- SYT17 (synaptotagmin 17)
- PREX1 (phosphatidylinositol-3,4,5-trisphosphate dependent Rac exchange factor 1)
- C12orf60 (chromosome 12 open reading frame 60)
- TRIM29 (tripartite motif containing 29)
- APLP1 (amyloid beta precursor like protein 1)
- PIP (prolactin induced protein)
- DES (desmin)
- FUNDC1 (FUN14 domain containing 1)
- WDR90 (WD repeat domain 90)
- SEMA6B (semaphorin 6B)
- HBA1 (hemoglobin subunit alpha 1)
- CCDC91 (coiled-coil domain containing 91)
- TTLL4 (tubulin tyrosine ligase like 4)
- LYST (lysosomal trafficking regulator)
- DOCK3 (dedicator of cytokinesis 3)
- COL17A1 (collagen type XVII alpha 1 chain)
- CROCC2 (ciliary rootlet coiled-coil, rootletin family member 2)
- H2AC21 (H2A clustered histone 21)
- SNAPC3 (small nuclear RNA activating complex polypeptide 3)
- MVB12B (multivesicular body subunit 12B)
- ZNF282 (zinc finger protein 282)
- KCTD20 (potassium channel tetramerization domain containing 20)
- FNIP1 (folliculin interacting protein 1)
- GID8 (GID complex subunit 8 homolog)
- CTNND2 (catenin delta 2)
- TAF1D (TATA-box binding protein associated factor, RNA polymerase I subunit D)
- MED12L (mediator complex subunit 12L)
- PDIA4 (protein disulfide isomerase family A member 4)
- FN1 (fibronectin 1)
- ARL16 (ARF like GTPase 16)
- NME2 (NME/NM23 nucleoside diphosphate kinase 2)
- SNRPD1 (small nuclear ribonucleoprotein D1 polypeptide)
- CHCHD4 (coiled-coil-helix-coiled-coil-helix domain containing 4)
- BCL2L12 (BCL2 like 12)
- SYTL2 (synaptotagmin like 2)
- F13A1 (coagulation factor XIII A chain)
- HDAC5 (histone deacetylase 5)
- SELENOI (selenoprotein I)
- ECI1 (enoyl-CoA delta isomerase 1)
- FTL (ferritin light chain)
- MICOS10 (mitochondrial contact site and cristae organizing system subunit 10)
- TRIB1 (tribbles pseudokinase 1)
- MFAP3L (microfibril associated protein 3 like)
- RFXAP (regulatory factor X associated protein)
- UBE2G2 (ubiquitin conjugating enzyme E2 G2)
- FSIP2 (fibrous sheath interacting protein 2)
- HYAL2 (hyaluronidase 2)
- RPL26 (ribosomal protein L26)
- MAP2K5 (mitogen-activated protein kinase kinase 5)
- HTD2 (hydroxyacyl-thioester dehydratase type 2)
- RHBDD1 (rhomboid domain containing 1)
- MYCBP (MYC binding protein)
- SHPRH (SNF2 histone linker PHD RING helicase)
- F3 (coagulation factor III, tissue factor)
- KDM8 (lysine demethylase 8 (putative))
- PTBP1 (polypyrimidine tract binding protein 1)
- TAFAZZIN (tafazzin, phospholipid-lysophospholipid transacylase)
- SOX12 (SRY-box transcription factor 12)
- SLC25A39 (solute carrier family 25 member 39)
- PSMA6 (proteasome 20S subunit alpha 6)
- CREBZF (CREB/ATF bZIP transcription factor)
- DEGS1 (delta 4-desaturase, sphingolipid 1)
- ZNF700 (zinc finger protein 700)
- CMPK2 (cytidine/uridine monophosphate kinase 2)
- TWSG1 (twisted gastrulation BMP signaling modulator 1)
- ACTBL2 (actin beta like 2)
- TGFB1 (transforming growth factor beta 1)
- SLC5A6 (solute carrier family 5 member 6)
- JPT1 (Jupiter microtubule associated homolog 1)
- COX4I1 (cytochrome c oxidase subunit 4I1)
- BRMS1 (BRMS1 transcriptional repressor and anoikis regulator)
- ZNF483 (zinc finger protein 483)
- TSEN15 (tRNA splicing endonuclease subunit 15)
- TMEM222 (transmembrane protein 222)
- MFHAS1 (multifunctional ROCO family signaling regulator 1)
- ATXN7L3B (ataxin 7 like 3B)
- PFDN1 (prefoldin subunit 1)
- TIPIN (TIMELESS interacting protein)
- ACTL8 (actin like 8)
- ZNF485 (zinc finger protein 485)
- KMT2C (lysine methyltransferase 2C)
- PPFIBP1 (PPFIB scaffold protein 1)
- ABHD17C (abhydrolase domain containing 17C, depalmitoylase)
- SLC38A2 (solute carrier family 38 member 2)
- ATP5IF1 (ATP synthase inhibitory factor subunit 1)
- SEPTIN4 (septin 4)
- FGF2 (fibroblast growth factor 2)
- PSEN2 (presenilin 2)
- ZNF451 (zinc finger protein 451)
- NF1 (neurofibromin 1)
- BRWD3 (bromodomain and WD repeat domain containing 3)
- TOR3A (torsin family 3 member A)
- RBAK (RB associated KRAB zinc finger)
- RPL17 (ribosomal protein L17)
- MIDN (midnolin)
- ZNF771 (zinc finger protein 771)
- NCKAP5L (NCK associated protein 5 like)
- ITGB1BP1 (integrin subunit beta 1 binding protein 1)

Low expression (98):
CYP1A1, PEX7, ADGRF1, ALDH1A1, TMEM200A, ZBED2, ANGPTL4, TRIB3, SLC16A6, BCL3, ALDH1A3, TNNI3, MARCKS, MTRF1, ALDH1A2, HECA, CMC4, TSPAN3, PHF1, MKS1, TMTC2, CD63, ADIRF, TFPI, MCFD2,
CNTRL, MID2, POMT1, RHBDF1, SPPL2B, GDF15, CLTA, SMARCC2, ADM, BHLHA15, ZNF197, CPN1, EPOP, PRAG1, CACNB3, FTH1, LRRK2, PIEZO2, DHRS2, SH3BGRL2, BBS9, TRIM35, VWA5A, PSMC1, MRPS14,
GATC, ZNF526, FRRS1, MARVELD3, SLC41A3, DHRS3, QSOX1, FBXL15, ASPHD2, PLEKHA4, SASH1, FGFBP1, MCL1, SCRN3, PABIR1, CLDND1, ANKIB1, SEC14L1, MINDY2, PMF1, DNAL4, PHETA1, PRX, MARCKSL1, AKAP12,
DTNA, ELF3, NPEPL1, OTUB2, ATE1, ASAP3, KLF13, RNF185, AMOT, CCAR2, IER3IP1, TMSB10, MRPL57, RALGPS2, IL6ST, PTPRF, ATOX1, AZIN1, CAPZB, CIPC, EVI5L, CDK6, BACE2
